Set: CPC016 ASC 24H-vorinostat-10.0
Species: Homo sapiens
Database: Enrichr library LINCS L1000 Chem Pert
Set type: genes differentially expressed after treatment with a drug or compound
Resource: https://clue.io/

Up-regulated or higher (94):
ACVRL1, ADIPOR1, AKAP9, ALDH3B1, ALMS1, ANGPTL2, ANKRD34C, APBB2, APMAP, AQP1, ARFIP2, ARRB2, ATXN10, BABAM2, BAP1, BIN3-IT1, C11orf71, C1QA, C1QB, C6orf120, C6orf62, CACNA1D, CALM1, CAMK2B, CARMIL1,
CCDC59, CCR1, CD4, CDC14B, CDC25A, CDK1, CDV3, CMPK1, COL1A1, COPS8, CPNE3, DAG1, DDX42, DECR2, DENND4B, DHRS12, DKK3, DLD, DLK2, DMAC2, DNPH1, DPT, DPY19L2P2, DTNA, EHD4,
ELK1, EN2, EPS8L1, FBL, FBP2, FBXL12, FBXO24, FBXO5, FEZ2, FLAD1, FMO2, GINS2, GYPA, HADHA, HAVCR1, HLA-DRA, HNRNPL, HTR5A, IL13RA1, IL6ST, IQGAP1, ITGA8, KDM6A, KIF18B, KLHL35,
KNOP1, KRT84, MELK, MIF, NFIB, P4HTM, PIK3R3, PLXND1, PPP1R3D, PRCP, PROS1, PSME3IP1, PTK2B, RASA1, REX1BD, RPS16, TMEM230, UGDH, ZNF451

Down-regulated or lower (119):
ADAM28, ADGRE3, ADRB3, AGER, ALG12, ALOX5AP, AMACR, ANK2, ANKRD12, APOBEC3A, APOBEC3G, ARHGEF3, ARL3, ASAP2, ASGR1, ASMT, ATP2A3, ATP2B1, B4GALT1, BAD, BBS10, BCR, BHLHE40, BOP1, CALY,
CD81, CDC25B, CDK6, CLN3, COL10A1, COL11A1, COX7C, CREB1, CROCCP3, CRYZ, CTSE, CXXC1, CYP1A2, CYTH1, DICER1, DLEC1, DMAC2L, DUSP4, ELP1, EP300, FAM53B, FOXG1, FOXM1, FOXN3, FZD1,
GDI2, GFAP, GNAO1, GRIN1, GSTZ1, H4C4, HAX1, HBB, HEMK1, HGF, HLF, HOXA6, HPCAL4, HTR3A, ICAM3, IDH3A, IFNA14, IFNGR1, IFRD1, IFT81, IGFBP1, IL12A, IL1A, IL22RA1, ILK,
INO80B, KIAA0509, KLK3, KNL1, LRCH1, MFSD1, MYL9, NOSIP, NOX1, NPAS2, NPEPL1, NRF1, NRIP1, NRSN2, NRTN, NTRK2, PKLR, POLD4, PPAN, PPP1R14B, PREPL, PTMA, REEP4, RFX5, RPA1,
RREB1, SERPINB13, SH3BP5, SIGLEC8, SPICE1, SYNRG, TAF6, TANK, TCF12, TIMM17B, TMCO1, TUBB6, UBE2J1, USP14, WSB1, ZC2HC1C, ZNF821, ZNF83, ZNF862
